ST-013960
Homo sapiens, Enrichr library LINCS L1000 Chem Pert Consensus Sigs

Set type: genes differentially expressed after treatment with a drug or compound
Resource: https://maayanlab.cloud/sigcom-lincs/#/Download

Up-regulated or higher (248):
PRDX2, GNLY, STOM, PTGER2, ASPA, CDH19, TFPI2, CDO1, IGFBP4, BIRC3, DCXR, FCGR3B, SLPI, MT2A, AMIGO2, AKR7A2, TNFRSF1A, LGALS4, UGT2B17, ATP5MC1, DNMT3B, PTGES, LXN, APOBEC3G, MUC2,
PCTP, HPGD, PLAT, TECR, CAST, OXA1L, CCDC69, CXCL14, LEPR, SRPX, PCK1, REG3A, NBN, SAMSN1, TP63, PTP4A2, MCOLN1, ALDH4A1, NR2F6, ABCB1, PIPOX, IL1RN, FABP5, MT1HL1, PPARG,
KRT20, KLRB1, CFH, F3, HILPDA, ID1, TF, IL33, DEFA5, PTPRZ1, CEP57, CYC1, DHRS11, FST, FABP1, SGCE, SLC2A10, FEZ1, ABCA8, TPBG, CRYBG1, ACP6, SYNM, TMT1A, CDKN1B,
BCL3, PLAAT3, GGH, CX3CR1, S100B, KCNJ2, MT1F, SST, TFPI, UPP1, SERPINB6, KRT19, DIO2, MT1M, DOCK4, SERPINB1, TSPO, GIPC2, MT1G, MRPL34, AOC1, IFIT1, TDP2, TGFBR3, FCGBP,
XPNPEP1, S100A2, G0S2, NR5A2, NDP, SELENBP1, CPNE1, LGALS1, TNFAIP2, AKAP12, BCAS1, ALDOB, PLK1, ASPH, SH3BGRL3, S100P, FAR2, SERPINB5, RALGDS, RUNX1T1, ACAT2, CFD, PVALB, GLDC, PLCB3,
PRKAR2B, GABRB1, OLFM4, LEFTY1, DLD, CD163, SLC14A1, TMEM100, SKP1, KRT14, OASL, CD14, PTPRN2, LYPLA1, RIOX2, TM4SF4, SPINK4, PLA2G2A, FOLR2, RIDA, CSF2RB, POLR2I, GBP2, SORD, FABP4,
AKR1B10, IMPA1, SLC39A8, CACNA1A, CLCA4, ETNPPL, GADD45B, ATP1A2, TST, PEX2, L1TD1, CREM, S100A9, SLC16A5, PCID2, HLA-DQA1, ZG16, PLP1, EVI2A, ANXA1, GAP43, PLIN2, PPT1, SMAD3, HAMP,
CXCL12, DKK1, SLC4A4, S1PR1, CD34, MXRA5, PLTP, GPRC5A, S100A10, SCRG1, CPA3, PPOX, DCK, ABCG2, LYVE1, C1S, ADIRF, MGLL, PI3, PCOLCE2, GATM, VSIG4, MAN1C1, LAMB1, ADH5,
CXCL5, CLCA1, MT1H, KRT8, ID3, SPINK1, HOXB7, GPM6B, UGT2B15, SPDEF, FOXF1, RARRES1, CRK, ADH1C, AHNAK2, PBLD, MMD, KLF5, MT1E, TBX3, TOX, ADD3, CEACAM7, ZNF226, FOXF2,
GZMH, CLEC2B, ACSF2, FERMT1, C1QB, MKNK1, PRF1, MS4A4A, MTIF2, PUF60, GZMA, MKNK2, PON2, CYP4F3, GZMB, MT1X, FGFR3, SLC23A2, MCTP1, GPX2, WWTR1, TCN1, CCL13

Down-regulated or lower (243):
ABCF1, ABHD11, ABHD4, ACVR1, ADAM9, ADCY1, AKT1, ANOS1, APBB2, ARC, ARCN1, ARHGEF10, ARMCX3, ASCL1, ATF7IP, ATG101, ATP2C1, BAZ1B, BCL11A, BPIFA1, CADM1, CALD1, CAPG, CAPN2, CASK,
CASP2, CAVIN1, CCDC81, CCN2, CD151, CD1C, CD81, CDC25A, CDK5R1, CDK6, CDS1, CELSR2, CHEK1, CHERP, CITED1, CKS2, CLDN3, CLDN4, CLU, COXFA4L2, CXCL13, CYB5R2, CYP1B1, DBN1, DDAH1,
DDX41, DEGS1, DHRS7, DIAPH1, DIXDC1, DLK1, DNASE1L1, DPYSL2, DRAM1, DTL, DUSP10, DUSP14, DUSP2, EDRF1, EEF2, EGF, EGR1, EGR2, EIF3B, EIF4G1, EIF5A, ELANE, ELN, ENC1, ENO2,
ENTPD4, EPB41L2, EPN2, ETV5, EXPH5, EZH2, FABP6, FBLN5, FHL1, FILIP1L, FOSL1, FOXD1, FOXI1, GALNT14, GALNT7, GANAB, GAS1, GEM, GPNMB, GREB1, GULP1, HACD1, HBD, HECA, HLA-DMA,
HOMER1, HOXC6, HSPA8, HYOU1, ICAM4, IER5, IGF2BP3, IGFBP2, IL6R, ISG20, ITFG1, ITPR1, JMJD6, KCNS3, KLHL21, KMT2A, KRT23, LBH, LRP12, LRP5, MAGEB2, MAP7, MED13, MED17, MEIS1,
MEIS2, MICAL1, MMP9, MN1, MPO, MSRB2, MTMR1, MYH10, MYL6B, MYO10, MYO1B, MYO1D, NCK2, NOS3, NR0B1, NREP, NRGN, NT5DC2, NUDT1, NVL, ODC1, OXTR, P4HB, PALLD, PCLAF,
PDE10A, PDGFC, PFKP, PGC, PHACTR2, PHLDA2, PHTF2, PLOD1, PNKP, POU2AF1, PPP1R15A, PPP2CB, PPP2R3A, PPP4R3A, PRG2, PRKCZ, PROM1, PRSS8, PSMB9, PSME4, PTGER3, QPCT, RAB11FIP2, RAB25, RANBP2,
REEP1, RERE, RETREG1, RFC2, RGS10, RNF6, RTN1, RUFY3, RUNX1, SACM1L, SC5D, SECISBP2L, SERTAD2, SETBP1, SEZ6L2, SFRP4, SFTPB, SFTPC, SHOX2, SIDT2, SLC27A3, SLC39A6, SLC9D1, SMCO4, SORBS3,
SOX11, SPARC, SPRED2, ST14, ST6GALNAC5, STIMATE, STIP1, STK26, STK38L, STK39, STX3, TACC2, TBC1D9, TBC1D9B, TCF4, TCTA, TENM1, TGFB1, TIMELESS, TLK2, TM9SF3, TMEM123, TMEM131, TMEM158, TMSB15A,
TNFAIP3, TNFRSF12A, TNS1, TSC22D2, TSPAN9, TUBA3D, TXNIP, UBL3, UXS1, VLDLR, WEE1, WT1, WWC2, ZMAT3, ZMYM2, ZNF12, ZW10, ZWINT
